suxibuzone
Homo sapiens, DSigDB

Evidence: expression signature from Connectivity Map microarrays

Down in PC3 cells (4):
- ATXN7L3B (ataxin 7 like 3B)
- LINC00273 (long independently transcribed non-coding RNA 273)
- YLPM1 (YLP motif containing 1)
- ZNF652 (zinc finger protein 652)
